Set: Flutamide_NCI-H2122
Species: Homo sapiens
Database: Harmonizome dataset Tahoe Therapeutics Tahoe 100M Perturbation Atlas
Description: Flutamide perturbation in NCI-H2122 cell line (Tahoe Therapeutics)
Set type: drug perturbation
Association: gene-drug perturbation associations by differential expression of gene following drug perturbation
Measurement: gene expression by RNA-seq

Increased expression (100):
PDE4D, TRIO, IMMP2L, NFAT5, DCBLD2, EXT1, KTN1, NIPBL, SERPINE1, EHBP1, MAGI2, KYNU, SLC38A1, COPA, SERPINE2, PDE10A, ARIH1, FTL, LIMA1, IGF2BP2, PTMA, IGF2, UBE2H, RPS12, DST,
EFNA5, NCOR1, TFPI, GPC6, HIVEP3, GLG1, LRBA, PARD3, IGFBP3, CD44, TEAD1, SEPTIN9, PTPRG, MT2A, YWHAZ, ZC3H15, DCAF7, OSBPL8, USP34, SPAG9, ZBTB20, RPL37A, LPP, RBM39, TMSB10,
RPS24, PRKD1, RPL36, ZFR, BIRC6, HP1BP3, WDR43, RAD51B, RPS3, S100A11, NHS, PAN3, ZSWIM6, BRWD1, DDIT4, CMIP, SMG1, ZMYM2, PPFIBP1, PGK1, SLMAP, TM9SF2, RPS11, SCD, HSPD1,
LIMS1, ANXA2, SERINC1, WWOX, PHF21A, AKT3, PHLDB2, RNF19A, NCOR2, SERPINB1, RAB3GAP1, ANKRD11, DOCK7, PRRC2C, KIAA1958, SRP54, TRA2A, NUCKS1, ZFAND3, ANXA1, MPRIP, EIF1, RPS19, KANTR, CLTC

Decreased expression (100):
FN1, HSP90AA1, MMAB, LMO7, FAM13A, HSPA5, MXD1, ATOSA, GRB10, MDM2, ABHD17C, TMEM165, CEACAM5, ERO1A, LAMC2, FBXO11, PAG1, RPS15, PABPC1, PDIA3, SSBP2, KCNMA1, TJP1, ZNF638, NDFIP1,
ITPR1, RNF145, HSP90B1, MXI1, SLC5A3, NPTN, PITPNC1, CEACAM6, BRAF, KRT17, AKAP12, AHNAK, KANSL1, MMP1, NDRG1, ANTXR2, CCNI, CLASP1, GPBP1, TTC3, MYCBP2, CALM2, SQSTM1, UBE2B, CD59,
BAIAP2L1, SOX4, BTG1, RPL21, ADAMTS6, CEMIP2, SMC5, HECTD1, ITGA2, LMTK2, PPP6R3, SDCBP, GULP1, AKAP13, MAPK8, SEMA3C, MCL1, KDM6A, NR3C1, FOXO3, FMNL2, INHBA, ARID4B, MAP4K3, UHMK1,
FNBP1L, HDLBP, UBC, LAMB3, PTP4A2, KDM5B, KLF6, RPS5, PARD6B, ATP2C2, ZCCHC7, ABHD12, DYRK1A, CAPN2, SFTPA2, ANXA4, USP53, TXNRD1, STC1, LASP1, MCTP2, EGFR, PEAK1, BZW1, PSMD14
